# MCF7 BMS-536924 10UM 24H

Organism: Homo sapiens
Source: Enrichr library Sciplex Drug Perturbation Signatures 2025
Set type: genes differentially expressed after treatment with a drug or compound
Resource: https://jaspar.elixir.no/

Up-regulated or higher (498):
ABCA5, ABCC5, ABHD2, ACSF2, ACYP2, AGPAT3, AGR3, AHNAK, AKAP9, AKR1B10, ALCAM, ALDH1A2, ALDH6A1, AMOTL1, AMZ1, ANAPC16, ANK3, ANKIB1, ANKRD27, ANXA11, AOPEP, AP1G1, APMAP, APP, ARFGEF1,
ARHGAP24, ARHGEF10L, ARL15, ARMH4, ARPP19, ARSD, ASTN2, ATG5, ATG7, ATOSA, ATP11B, ATP13A3, ATP6V1G1, ATP9A, ATRNL1, ATRX, ATXN1, ATXN3, AVIL, BABAM2, BAG1, BAG3, BASP1, BATF, BAZ2B,
BCAS1, BCAS3, BCAS4, BCKDHB, BICD1, BPTF, BRAF, BRWD1, BTG1, CA2, CABLES1, CADM1, CALCR, CALU, CAPN9, CASD1, CBR4, CCDC170, CCND3, CD47, CD55, CD59, CD9, CDC42BPA, CDC73,
CDK14, CDSN, CELSR1, CFAP97D1, CHD6, CILK1, CITED2, CLDN4, CLMN, CLPX, CMBL, CMYA5, CNKSR3, COBL, COX6C, COX7A2L, CPNE3, CRACDL, CREBRF, CSDE1, CSNK2A2, CST3, CTBP2, CTNNA3, CTSA,
CUX1, CYP1B1, DCAF4, DCAF5, DCDC2, DCTN1, DDB1, DDIT4, DDR1, DENND2C, DENND4A, DEPTOR, DMXL2, DNAJB6, DNMBP, DPYD, DRAM1, DSCAM, DSPP, EIF3D, ELAPOR1, ELF3, ELOVL2, EPB41, EPB41L1,
EPN2, ERBB3, ERC2, ERLIN2, ESR1, ESYT2, EXD3, FAM107B, FAM110A, FAM174B, FAM193A, FAM234A, FAT1, FBXW4, FGF13, FHIP1A, FHIT, FIGN, FLNB, FMN1, FNBP1L, FNBP4, FNDC3A, FOXA1, FOXN3,
FOXP1, FREM2, FXYD3, G3BP1, GAN, GAPVD1, GFPT1, GLCCI1, GNB1, GNS, GOLGA1, GOLGB1, GPC6, GREB1, GREB1L, GRIK5, GRN, GULP1, H2AC6, H2BC5, H2BC8, HDAC8, HDLBP, HEATR5A, HELZ,
HHAT, HIBCH, HIF1A, HILPDA, HIVEP3, HS2ST1, HS3ST3A1, HS6ST3, HSPA5, HYCC2, ICA1, IGF1R, IGFBP4, IGFBP5, INO80, IP6K2, IRF2BP2, IRF2BPL, IRS1, ISG20, ITGA2, ITGB4, ITGB5, ITSN2, JAK1,
JAK2, JMJD1C, KAT6B, KDM5B, KIAA0319L, KIAA1549, KIDINS220, KMT2C, KMT2E, KMT5B, KSR2, LARGE1, LARP4, LARP4B, LDB2, LDOC1, LGALS3, LLGL2, LMBRD1, LPCAT1, LPGAT1, LRRTM4, LYPD6B, LZIC, MACF1,
MALRD1, MAML2, MAML3, MAN1A1, MAN1A2, MANBA, MAP4K3, MAPK10, MAPK3, MARCHF5, MAVS, MB21D2, MBD5, MBOAT1, MBTPS1, MDM2, MEIS1, MGAT4A, MIER1, MIPOL1, MLLT10, MLPH, MOK, MPP7, MTA3,
MUC1, MVB12B, MXD4, MYO16, MYOF, N4BP2L2, NAAA, NAALADL2, NAV1, NBEAL1, NCOA2, NEDD4L, NEDD9, NFE2L2, NFKBIA, NHERF1, NINJ1, NINL, NMD3, NOS1AP, NPC2, NQO1, NR3C1, NRAS, NRDE2,
NRG3, NT5C2, NUCB2, NXNL2, OGA, OPHN1, OVOL2, PAN3, PARD3B, PARD6B, PATJ, PCNX2, PCYOX1, PDCD4, PDLIM5, PDZRN3, PHF21A, PHF3, PHLDB3, PHYKPL, PIK3C2A, PITPNC1, PKIB, PKP4, PLD3,
PLEC, PLEKHA6, PLEKHA7, PLXDC2, PLXND1, POLG2, POLR1D, POLR2B, PPM1L, PPP2R5A, PPP2R5C, PQBP1, PREX1, PRKG1, PRKRIP1, PRPF38B, PRPF40A, PRSS23, PRSS8, PSD3, PTMA, PTPN12, PTPRF, PTPRG, PTPRN2,
QTMAN, RAB11FIP1, RAB11FIP4, RAB7A, RABEP1, RAD23B, RALGAPA2, RANBP9, RB1CC1, RBM47, RERE, RGS6, RHPN2, RICTOR, RNF10, RNF115, RNF213, ROCK2, RPL18, RPL29, RPL35A, RPS16, RPS2, RPS27, RPS5,
RPS6KA2, RPS6KB1, RPS7, RPS8, RPS9, RYBP, S100A14, SAMD12, SCAI, SCUBE2, SDC4, SEC22A, SEC24A, SEC31A, SEL1L, SELENBP1, SENP6, SERF2, SERINC1, SERINC3, SETD2, SEZ6L2, SFTPA2, SFXN2, SGCG,
SGMS1, SH3BP5, SH3GLB2, SH3YL1, SHANK2, SHLD2, SHTN1, SIAH2, SLC12A2, SLC24A3, SLC25A24, SLC25A25, SLC26A2, SLC2A10, SLC35D2, SLC35F5, SLC38A1, SLC38A2, SLC39A11, SLC49A4, SLC7A2, SLC9A2, SLX4IP, SNX9, SPDEF,
SPG21, SPNS1, SPOPL, SPPL2A, SPTSSB, SQSTM1, SREBF1, SREK1, SRGAP1, SSBP2, SSR4, ST3GAL1, ST6GALNAC2, ST8SIA4, STARD13, STAU2, STC2, STX16, STXBP5, SUMF2, SVIL, SYTL2, SYTL4, TAF1B, TAOK3,
TATDN1, TAX1BP1, TBC1D9, TBCK, TBX2, TEAD1, TFAP2C, TFF1, THEM4, TMCO4, TMED8, TMEM117, TMEM131L, TMEM135, TMEM165, TMEM184C, TMEM87A, TMEM87B, TMTC2, TOB1, TPT1, TRA2A, TRAK1, TRIM44, TRIM56,
TRIP12, TRPM7, TTC17, TTC23, TXNRD1, UBA52, UBAP2, UBE2H, UBE3A, UBE3D, UGCG, ULK4, USP47, USP8, UST, UVRAG, VAMP8, VPS13C, VSIG10, WASF2, WASHC5, WDR44, WDR6, WIPF1, WWP1,
XBP1, YAP1, YIPF4, YPEL3, YWHAZ, ZBTB7A, ZC3H8, ZDHHC17, ZFHX3, ZFYVE21, ZHX2, ZKSCAN1, ZNF217, ZNF280D, ZNF318, ZNF33A, ZNF43, ZNF518A, ZNF609, ZNF785, ZNFX1, ZRANB2, ZZZ3

Down-regulated or lower (499):
AAGAB, ABL2, ACACA, ACAP2, ACBD6, ACLY, ACTN1, ACTN4, ADAR, ADGRG6, ADGRV1, ADIPOR2, AGAP1, AGO3, AGR2, AK1, AKAP13, ANKRD11, ANLN, ANXA2, AP2M1, AP2S1, APBB2, APOD, APPBP2,
APRT, AREG, AREL1, ARHGAP35, ARMC9, ASCC3, ASH1L, ASPM, ATAD2, ATP2A2, ATP5F1B, ATXN2, AUTS2, BAZ1A, BAZ1B, BCAS2, BCL2, BDP1, BID, BIRC6, BMP7, BRCA1, BRCA2, BRD4, BRI3BP,
BRIP1, BTAF1, BTBD7, CACNG4, CALM1, CALM2, CALR, CAMK1D, CAMKMT, CANX, CASK, CASP8AP2, CBFB, CBX3, CBX5, CC2D1A, CCND1, CCT3, CD151, CD58, CD81, CDCA4, CDK19, CENPB, CENPP,
CEP128, CERS6, CFAP161, CHCHD2, CHD1, CHLSN, CKAP5, CLIP1, CLTC, CMIP, CMSS1, COA1, COBLL1, COG5, COL18A1, COL4A5, COX4I1, COX8A, CPA6, CPLANE1, CREBBP, CRIM1, CRTC3, CSE1L, CTCF,
CTNND2, CTSD, CUEDC1, CXXC5, CYB561, CYB5B, CYBA, DAAM1, DDB2, DDX56, DDX6, DENND1A, DGKH, DHCR7, DHTKD1, DHX32, DHX9, DIAPH1, DNAJC1, DNAJC5, DNM2, DNMT1, DSTYK, DYNC1H1, E2F3,
EEF1A2, EEF2, EIF2AK2, EIF3I, EIF4G3, ELOF1, EMP2, ENO1, ENOSF1, EPHA6, ERBB4, ESRP1, ESYT1, ETFA, EZH2, FAF1, FAF2, FAM193B, FANCA, FANCC, FANCI, FBXL17, FGF12, FKBP5, FLNA,
FOXK1, FOXK2, FTSJ3, FUS, FZR1, GAPDH, GATAD2A, GDI2, GINS1, GIPC1, GLO1, GMDS, GMPS, GNA14, GNAQ, GNAS, GNGT1, GOLGA2, GOLGA4, GPATCH2, GPR137C, GPRC5A, GRB2, GSK3B, GTF2F2,
GTF2I, GTF3C1, H2AX, H3-3B, H4C3, HADHA, HDGF, HDGFL3, HECTD1, HECTD4, HELLS, HIPK2, HIPK3, HM13, HMGB1, HNRNPA1, HNRNPAB, HNRNPF, HNRNPR, HP1BP3, HSP90AA1, HSP90AB1, HSP90B1, HSPB1, HUWE1,
IDH2, IFI27, IFI6, ILF3, INPP4B, INTS2, IPO7, IPO9, IQGAP1, JUP, KANK2, KAZN, KDELR2, KDM2A, KIF11, KMT2A, KNTC1, KPNB1, KRT18, KRT19, KRT8, KTN1, KYNU, LAPTM4B, LGALS3BP,
LMNB1, LOC112694756, LONRF2, LRIF1, LRIG1, LRP8, LUC7L, MACROD1, MACROD2, MAD1L1, MAP3K1, MAP3K20, MAST4, MASTL, MBNL1, MBOAT7, MBTD1, MCM10, MCM4, MCM6, MED12L, MED13, MED13L, MED27, MEIS2,
METTL15, MGMT, MIB1, MICU1, MIDEAS, MKI67, MMP16, MMS22L, MPP2, MREG, MRPL13, MRTFA, MSI2, MTDH, MTHFD1L, MYBL2, MYCBP2, MYH9, MYL6, MYO10, MYO19, NACC1, NCAPD2, NCAPG2, NCOA3,
NCOR1, NCOR2, NDUFAF6, NEBL, NECAB1, NECTIN2, NFAT5, NFATC2IP, NFIB, NOP58, NPAS3, NPLOC4, NR2F2, NRCAM, NRF1, NRP1, NSD2, NUCKS1, NUP107, NUP160, ORC5, OSBPL10, OSBPL8, P4HB, PACS2,
PARD3, PARN, PAWR, PBX3, PCNT, PCSK6, PCYT1A, PDS5A, PDSS2, PEAK1, PFKP, PHB1, PIGL, PKM, PLOD3, PMEPA1, POLA1, POLA2, POLE2, POLK, POLR1A, POTEF, POU2F1, PPFIA1, PPIG,
PPM1E, PPM1G, PPP1CA, PPP1R12A, PPP6R3, PRIM2, PRKCA, PRKDC, PROC, PRPF6, PRRC2B, PSEN1, PSMB7, PSMD12, PSMD6, PSME4, PTBP3, PTGES2, PTGES3, PTPRJ, PTRH2, PUS7, RAD51B, RAD9A, RANBP17,
RBL1, RBM4, RBPMS, RERG, REST, REV3L, RFWD3, RHEB, RHOBTB3, RNF168, RNF216, RNF24, RPL23A, RPL37A, RPL38, RPL8, RPLP1, RPN1, RPRD2, RPS14, RPS29, RPS3, RPS6KA5, RSL24D1, RSRC1,
SAPCD2, SCD, SCMH1, SDK1, SEC61A1, SELENOI, SEMA3C, SERPINA3, SETD3, SETX, SF3B3, SHISA9, SIDT1, SIK3, SIPA1L1, SIPA1L3, SKA2, SKIL, SLC25A2, SLC39A6, SLC6A14, SLC6A4, SLC7A1, SLC9A7, SLMAP,
SLTM, SMC4, SMG6, SMIM14, SMIM44, SMYD3, SPATS2, SPECC1, SPIDR, SPRED2, SPTAN1, SPTBN1, SREBF2, SRPK1, SRPK2, SRSF4, SRSF7, STAT1, STIL, STIP1, STMN1, SULF2, SUPT16H, SYAP1, SYNE2,
TACC1, TAF3, TANC1, TANC2, TANK, TBCD, TBL1X, TCF7L2, TENM3, TET2, TFDP2, TFRC, THBS1, THOC2, THSD4, TIAM1, TK1, TLE1, TLK2, TMBIM6, TMEM131, TMEM150C, TMPO, TMPRSS4, TNRC18,
TOP2A, TOPBP1, TOR1AIP2, TPBG, TPM3, TPM4, TPR, TRAPPC9, TRIM33, TRIM37, TRPS1, TTC27, TUBA1B, TUBB, TUBB4B, TUBD1, UBE3C, UBL3, UBL4A, UBR5, UGDH, UNK, USP1, USP32, USP37,
VMP1, VPS72, VRK1, VTI1A, WAPL, WDR62, WEE1, WWOX, XPO1, XPOT, XRCC2, XRCC5, XXYLT1, YWHAB, ZC3H18, ZFP36L2, ZHX3, ZMYM2, ZMYND8, ZNF148, ZNF207, ZNF367, ZNF566, ZNF592
